Organism: Homo sapiens
Source: Enrichr library LINCS L1000 Chem Pert
Set type: genes differentially expressed after treatment with a drug or compound
Resource: https://clue.io/

Up-regulated or higher (63):
BCKDK, CRBN, TLCD3A, IGHM, CARMIL1, KIRREL1, ZC3H7B, GLP2R, CLCNKB, KNL1, HIGD2A, CD44, JPT2, ITGA4, CDC14A, ADH5, NPRL3, PTK2B, CAPRIN1, MELK, PAX4, NOTCH1, BBS4, COPZ2, ARHGAP22,
BCL10, CDK10, SHTN1, CCHCR1, FBXL12, EPHA3, B9D2, GSTM1, NKAPD1, ABCA4, ARHGAP19, UTP14A, ECEL1, HLTF, EPS15, SIRT3, TRIM13, HEMK1, LAP3, NOS3, STAMBP, KCNH6, IL16, KLHL21, KATNA1,
PLCE1, ADRA1A, AGL, CEND1, IGLV6-57, FLJ42627, BIRC2, CNOT6, GTF2H3, DICER1, CA14, CAPZA2, IGFBP1

Down-regulated or lower (21):
ESRRA, CUL5, AURKA, CCL5, C6orf62, CPS1, ALDOA, TASOR2, ERG, ARHGAP15, XBP1, DDR1, ARTN, ADCK2, CACNB1, ASS1, TMCO1, CLEC1B, ITIH4, DUSP7, STAT5B

Gene set: CPC014 A549 6H-t5212475-10.0
